Gene set: Aneuploidy Triggers Immune Response GSE83647 1
Species: Homo sapiens
Database: Enrichr library RNAseq Automatic GEO Signatures Human
Study: GSE83647
Set type: genes differentially expressed between conditions of a GEO RNA-seq study

Up-regulated or higher (250):
RND3, CPED1, KCTD12, CTD-2132N18.3, EAF1, H2BC12, IFIT3, DHX29, MTND2P28, RGS5, SCFD2, SYT16, TSPAN13, CORO2B, H4C8, FN1, NPR3, H2BC21, ACTBL2, CDH10, IFIT2, MICA, CD9, ASCC3, MYBL1,
CH17-258A22.4, RGMB, PCDHGC5, DSEL, RP11-244H3.4, TXNRD1, HBEGF, KDELR3, AEN, MOXD1, ATP2B4, BORCS7-ASMT, GFPT2, ARRDC4, NECAP1, CYLD, CDCP1, H2BC4, TOB1, TFPI2, BP-21264C1.1, IL33, TMEM158, ARL2-SNX15, CPEB2,
LRRK1, DIO2, MAP2K3, EPHA4, EDEM3, OXTR, AMPD3, KLHL4, PLCXD2, DAB2, PTPRM, S1PR3, TNFRSF11B, TSPYL2, PTP4A1, CITED2, MSMO1, BLTP3B, SEC11C, PPM1K, STXBP1, NIPAL3, TSLIG3A, SERPINB7, HDAC9,
IFFO2, KRT18, CFLAR, PLAT, TP53INP1, IGFBP2, LIG4, AF011889.5, BMPER, STAT1, NUDT4, RP11-644F5.10, PITRM1, DYNLL2, DUSP5, PHLDB2, TAP2, RNF141, SAT1, MAP9, DNAJB4, HSPB8, ANKRD42, TXNIP, DCUN1D3,
SLC17A5, CCDC186, HSPA4L, HMGCS1, ATOSA, POLH, SRPX2, MYPN, RRM2B, GREM1, CYP1B1, KCNK6, SLC30A1, UNC13A, PRPS1, FGF2, ZMAT3, PIK3R3, CACNA2D1, ADAMTS1, HERC4, TMED7-TICAM2, RP11-574F21.3, SAMD9L, H2BC12L,
GFPT1, TBC1D4, SERPINB2, TRIM22, HMGCR, SC5D, PDE5A, ZNFX1, DSP, SRXN1, PRDX6, EEA1, C3, IL1B, ADAMTSL1, BLCAP, KIAA1217, MR1, ENC1, P2RX5, CDH13, BDNF, CCND2, RAPH1, PNP,
RAB27B, HIF1A, PTPN1, IDS, TMEM200A, SRPRB, H2AC6, ARHGAP24, CPA4, MDM2, GFRA1, CREB5, LIPH, RDH10, DHDDS, ITGA7, RRP12, TENT5A, SERPINI1, H2BC6, TNFRSF10D, BSCL2, ATG4A, FBXO22, IDI1,
SERPINE1, H4C9, DHRS2, DPP4, SPP1, SEC24A, MAP1A, BIVM-ERCC5, DDX60L, MOK, SVEP1, PALMD, PNPO, IFI6, CARD6, ZDHHC9, OSBP2, LGMN, RGS4, PREPL, BTG2, TAF13, TBC1D8B, OSBP, ABCC9,
UCHL3, PSTPIP2, ATP10D, DESI1, CYP26B1, TMEM131, ITGA2, GPRC5A, SESN1, ANKRD13A, WLS, PAPSS2, SP110, AP000769.1, AHCYL2, KITLG, ALDH1A3, APOL2, LIPG, CDKN1A, NRXN3, TIMP1, ATP6V1A, SCG5, SULF1,
PAPPA, ADAMTS14, SLC1A1, CASK, TMTC1, KCNK3, SLC16A6, BMP2, SCG2, OSTM1, SIPA1L1, AC008522.1, ANGPTL4, SGMS2, CEMIP, GLIPR1, FAS, STX12, DUSP6, NOL6, HSPH1, C11orf24, TIGAR, KRTAP2-3, MAP3K7CL

Down-regulated or lower (250):
ADAMTS15, AMIGO2, ANLN, ANP32E, ANPEP, APOBEC3B, ARHGAP11A, ARL6IP1, ASF1B, ASIC1, ASNS, ATAD2, ATF4, AURKB, AXL, BIRC5, BNIP3, BUB1, BUB1B, C1QL1, CA9, CARHSP1, CBS, CBX2, CCNA2,
CCNB1, CCNB2, CCNF, CDC20, CDC25B, CDC45, CDCA3, CDCA5, CDCA7, CDCA7L, CDCA8, CDK1, CDKN2C, CDKN3, CDT1, CENPA, CENPF, CENPH, CENPU, CEP55, CHAF1A, CHAF1B, CIT, CKAP2L, CKS1B,
CMTM3, COL11A1, COX8A, CPNE2, CSPG4, CTSD, DAAM2, DDIT4, DEK, DEPDC1, DHFR, DLGAP5, DNMT1, DPYSL3, DTL, DTYMK, DUT, E2F1, EFNB3, EIF4EBP1, ENO2, EZH2, F2R, FADS2, FAM20C,
FANCD2, FANCI, FBL, FBLIM1, FEN1, FOXM1, FZD1, GADD45B, GGH, GINS2, GJC1, GPSM2, GTSE1, H1-10, H2AX, H2AZ1, HAUS4, HCFC1R1, HELLS, HIRIP3, HJURP, HMGB1, HMGB2, HMGB3, HMGN2,
HMMR, ID3, IQGAP3, ITGB4, JDP2, KANK2, KCNK2, KIF11, KIF15, KIF18B, KIF20A, KIF20B, KIF22, KIF23, KIF2C, KIF4A, KIFC1, KRT7, LMNB1, LOXL2, LRRC75A, MAD2L1, MARCKSL1, MATN2, MCM2,
MCM3, MCM4, MCM5, MCM6, MCM7, MME, MMP11, MTHFD2, MYBL2, MYRF, NACA4P, NASP, NCAPD2, NCAPG, NCAPG2, NCAPH, NDC80, NDRG1, NEK2, NIBAN1, NID1, NRM, NSD2, NUF2, NUP210,
NUPR1, NUSAP1, OLFML2A, PAFAH1B3, PAGR1, PAQR4, PBK, PCK2, PCLAF, PDGFRB, PDK1, PFKFB4, PFKP, PHF19, PHGDH, PIANP, PIMREG, PKMYT1, PKN3, PLEKHO1, PLK1, PLK4, PLSCR4, POLD1, PPFIA4,
PPP1R13L, PRC1, PRR11, PRR36, PSAT1, PSIP1, PTMA, PTN, PTTG1, RACGAP1, RAD21, RAD51AP1, RAD54L, RASSF3, RNASEH2A, RP11-211N8.3, RP11-295K3.1, RPL12P38, RPL31, RPS21, RPS29, RPS6KA2, RRM2, SACK1D, SAPCD2,
SCARA3, SCD, SCN5A, SEMA6B, SERTAD4, SHMT1, SHMT2, SLC29A1, SLC37A4, SLC43A3, SLC44A1, SMC4, SNED1, SOX11, SPAG5, SPC24, SPC25, SPECC1, SREBF1, STC2, STMN1, SUN2, TACC3, TCF19, TCF3,
TGFB1I1, TIMELESS, TIMP3, TK1, TMPO, TOP2A, TOX2, TPI1, TPX2, TRIP13, TTK, TUBA1B, TUBB, TUBB4B, TYMS, UBE2C, UBE2T, UHRF1, USP1, VLDLR, WDR76, WEE1, ZBED3, ZNF395, ZWINT
